# lycorine-4365

Organism: Homo sapiens
Source: Enrichr library Old CMAP
Set type: genes differentially expressed after treatment with a drug or compound
Resource: http://www.broadinstitute.org/cmap/

Up-regulated or higher (100):
- TRIM36 (tripartite motif containing 36)
- IL6 (interleukin 6)
- SOX9 (SRY-box transcription factor 9)
- IFNGR1 (interferon gamma receptor 1)
- ZNF329 (zinc finger protein 329)
- URB2 (URB2 ribosome biogenesis homolog)
- HOXA11 (homeobox A11)
- KMO (kynurenine 3-monooxygenase)
- YRDC (yrdC N6-threonylcarbamoyltransferase domain containing)
- HUS1 (HUS1 checkpoint clamp component)
- SRCAP (Snf2 related CREBBP activator protein)
- PPP3R1 (protein phosphatase 3 regulatory subunit B, alpha)
- H2AC11 (H2A clustered histone 11)
- SLCO2A1 (solute carrier organic anion transporter family member 2A1)
- SDHD (succinate dehydrogenase complex subunit D)
- SAMD4A (sterile alpha motif domain containing 4A)
- CD53 (CD53 molecule)
- ST3GAL1 (ST3 beta-galactoside alpha-2,3-sialyltransferase 1)
- SOX4 (SRY-box transcription factor 4)
- ENC1 (ectodermal-neural cortex 1)
- ZMYM5 (zinc finger MYM-type containing 5)
- ATF3 (activating transcription factor 3)
- RELB (RELB proto-oncogene, NF-kB subunit)
- TP63 (tumor protein p63)
- THBS1 (thrombospondin 1)
- DUSP4 (dual specificity phosphatase 4)
- FBXO5 (F-box protein 5)
- RRN3P1 (RRN3 pseudogene 1)
- PHLDA1 (pleckstrin homology like domain family A member 1)
- H4C8 (H4 clustered histone 8)
- HJURP (Holliday junction recognition protein)
- RBM48 (RNA binding motif protein 48)
- TGFB2 (transforming growth factor beta 2)
- STK17B (serine/threonine kinase 17b)
- OTUD7B (OTU deubiquitinase 7B)
- EDN1 (endothelin 1)
- DUSP1 (dual specificity phosphatase 1)
- ZFP64 (ZFP64 zinc finger protein)
- ICA1 (islet cell autoantigen 1)
- SCHIP1 (schwannomin interacting protein 1)
- RASSF1 (Ras association domain family member 1)
- RIF1 (replication timing regulatory factor 1)
- AREG (amphiregulin)
- CYP1A1 (cytochrome P450 family 1 subfamily A member 1)
- MYBL1 (MYB proto-oncogene like 1)
- DMWD (DM1 locus, WD repeat containing)
- PPP1R15A (protein phosphatase 1 regulatory subunit 15A)
- SOCS2 (suppressor of cytokine signaling 2)
- FLRT3 (fibronectin leucine rich transmembrane protein 3)
- CSTF2T (cleavage stimulation factor subunit 2 tau variant)
- MAP3K14 (mitogen-activated protein kinase kinase kinase 14)
- PSG9 (pregnancy specific beta-1-glycoprotein 9)
- SLC30A1 (solute carrier family 30 member 1)
- HCFC2 (host cell factor C2)
- PLAU (plasminogen activator, urokinase)
- ADM (adrenomedullin)
- BIRC3 (baculoviral IAP repeat containing 3)
- DIO2 (iodothyronine deiodinase 2)
- MAFF (MAF bZIP transcription factor F)
- AMOTL2 (angiomotin like 2)
- CCP110 (centriolar coiled-coil protein 110)
- ADGRG6 (adhesion G protein-coupled receptor G6)
- USP36 (ubiquitin specific peptidase 36)
- ARL14 (ARF like GTPase 14)
- TLR2 (toll like receptor 2)
- NR3C1 (nuclear receptor subfamily 3 group C member 1)
- POLR1F (RNA polymerase I subunit F)
- CHST3 (carbohydrate sulfotransferase 3)
- CLDN1 (claudin 1)
- SCAF8 (SR-related CTD associated factor 8)
- PIP5K1A (phosphatidylinositol-4-phosphate 5-kinase type 1 alpha)
- SNAI2 (snail family transcriptional repressor 2)
- PPP4R3B (protein phosphatase 4 regulatory subunit 3B)
- WDR33 (WD repeat domain 33)
- BNIP1 (BCL2 interacting protein 1)
- RNF25 (ring finger protein 25)
- JUN (Jun proto-oncogene, AP-1 transcription factor subunit)
- DTNA (dystrobrevin alpha)
- CDH6 (cadherin 6)
- SWAP70 (switching B cell complex subunit SWAP70)
- PCDH9 (protocadherin 9)
- MAU2 (MAU2 sister chromatid cohesion factor)
- HROB (homologous recombination factor with OB-fold)
- ZNF408 (zinc finger protein 408)
- DLX2 (distal-less homeobox 2)
- ITGAM (integrin subunit alpha M)
- HOXC13 (homeobox C13)
- PLA2G4C (phospholipase A2 group IVC)
- CCN1 (cellular communication network factor 1)
- RNMT (RNA guanine-7 methyltransferase)
- EPHA2 (EPH receptor A2)
- TBX3 (T-box transcription factor 3)
- TXNIP (thioredoxin interacting protein)
- BDKRB2 (bradykinin receptor B2)
- IRS1 (insulin receptor substrate 1)
- H4C3 (H4 clustered histone 3)
- TNFAIP3 (TNF alpha induced protein 3)
- TUFT1 (tuftelin 1)
- CDKN2AIP (CDKN2A interacting protein)
- TCIM (transcriptional and immune response regulator)

Down-regulated or lower (100):
RNFT2, SERPINA5, SDC3, SCN1B, PLA2G3, PHEX, PODNL1, ODAD2, HSPA2, LHX6, ZNF516, SMPDL3B, RUNDC3B, FADS2, SYT17, HGSNAT, IFITM1, ATP8B2, ALPK1, UNKL, LRRC37A3, ITPKB, NAA80, MPPED2, LOC730101,
C1QTNF3, FAM30A, RALGDS, CCNG1, PODXL2, EHBP1L1, STARD5, TMEM120B, HSPA1L, N4BP3, TMEM183A, SEMA4A, PCDHB3, MAST3, ARMCX1, SLC44A1, MMP15, SEMA4D, SLC68A1, SAYSD1, ANO10, EFNA4, GPR157, CD302, ZMAT3,
LGALS3BP, HDAC7, SLC67A1-AS, VASH2, MAP4K2, BEX4, GCHFR, TESK2, ADGRA3, KCNS3, HSPA1A, CATSPERZ, INSIG1, STON1, SGCG, SLC52A1, ANKRD36B, GNPDA1, KLF2, ECHDC3, ENTPD7, FAM117A, MUM1, B3GNT1, SESN1,
GRTP1, IGSF1, CDADC1, GPBP1L1, RAB26, C5AR2, LZTS3, VASH1, ZNF37BP, GPR137B, FRAT1, IDH1, PECR, ARMC7, CROT, TMEM121, MAPKAP1, ARB2A, RAPGEFL1, DIP2C, PLEKHO1, OLFML3, DPYSL2, PPP1R3C, DDIT4
